# Rna Sequencing Otud6B-Knockdown Kyse30 GSE156034 1

Organism: Homo sapiens
Source: Enrichr library RNAseq Automatic GEO Signatures Human
Set type: genes differentially expressed between conditions of a GEO RNA-seq study

Up-regulated or higher (249):
CCL3, GALK2, SFN, OSBP2, PAFAH1B2, MTF1, TM4SF1, IL1R2, LIMK1, CTD-3074O7.11, SOX9, DENND6A, AL021546.6, ERRFI1, RAP1GAP2, LOC102724594, NUDC, WDR1, GANAB, TGFA, SEMA7A, C9orf78, SNAPC1, SMIM29, DDX39A,
PHF5A, PES1, TOMM22, TMED2, TNFAIP3, SNX9, MYO1D, KRTAP2-3, RP11-343C2.11, AP003419.11, SLC39A7, BMS1P11, IL24, EPN1, SPOCK1, CD68, SDF2L1, ADRB2, COA8, C19orf33, DNAJB1, LONP1, NAV3, RP11-124L9.1, YIPF2,
TMPRSS11E, RPSAP52, TRAF1, KLF6, FOSB, PPP1R15A, EMC6, DUSP5, NDUFAF3, DUSP7, THBS4, RP11-298I3.5, CREBL2, RP5-1052I5.2, AEN, TVP23C-CDRT4, AC005077.14, CSF3, IER2, ZNF841, BCKDHA, KCTD5, PHLDA1, CASP7, DCBLD2,
NDUFS2, CRYM, DUSP6, ANTXR2, IL6, R3HCC1, MMP1, LAMC2, SPRR2D, FOLR3, LINC00431, ADAMTS1, DDIT3, RPL26L1, PPP1R14B, NUS1, GADD45A, AC107983.4, COL17A1, CALR, RAP2C, TMEM141, CXCR1, RNASE7, PLEK2,
PRDX4, BZW1P2, SPRYD3, IER3, HDAC9, ELL2, SZRD1, SH2D5, SPRR1B, PALM2AKAP2, FST, LAT2, FAM32A, MRPL15, RCC1L, RAD23A, PPARD, ARPC1A, MYH16, ARHGAP19, MCRIP1, ECE2, RP11-347C12.3, SETD7, IRF6,
POLR3GL, INSIG1, RRM2, PHLDA2, NUDCD3, PITHD1, DCT, ATAD3B, RPLP0P2, TRMT112, EXTL3, ZBED2, SEC24D, TRPV3, ABLIM3, ACTB, MYCT1, HPCAL1, CSF2, HS3ST1, NFKBIB, SMN1, TRPV2, IL36G, DHRS2,
COQ10B, SACK1A, ZDHHC16, INHBA, CXCL8, SLC39A11, AC013461.1, DNER, TNC, ZFP36L1, SERPINB5, GARIN1B, AC073333.1, RTEL1, MGLL, GOSR2, AZIN1, DIP2C, MINAR1, PERP, TRIB1, RAC1, ISG20L2, MSRB3, MALL,
POLR2C, MAFF, GOLGA8UP, RESF1, NDRG1, FBL, ARHGDIA, RP11-1415C14.3, TCF3, H4C15, VIM, CXCL2, TRAPPC1, TM4SF19, LPCAT1, TRIML2, CHURC1-FNTB, SEC13, ZW10, EGR1, H2AC18, SLC22A14, NOS3, GNPDA1, H3P6,
CH17-264B6.3, CD163L1, RGS4, CYCS, SLC2A3, HMG20B, CDKN3, IL1A, MICAL2, OGFR, SLC6A8, MT2A, LTF, HNRNPA3P6, NUS1P1, ODC1, LAD1, MMP3, DUSP10, TPM4, NFATC2, FHL2, AC009060.2, CCDC124, AC005077.7,
MMP10, UBALD2, TRIB3, PTGS2, S100A2, AREG, AOC3, PPT1, RP11-73M18.2, FABP5, CDC42EP2, FOSL1, TMED9, NBL1, FOS, TSLIG3A, SERPINB2, LRRC59, ZNF165, MYC, NOLC1, PTHLH, SPRY4, BRK1

Down-regulated or lower (250):
ABCA2, ABCA7, ABCC3, ACOT11, ACP2, ACSF2, ADAMTSL4, ADGRB2, ADGRG1, ADIRF, AFAP1L2, AGRN, AKR1B1, ALPG, ALPP, AMFR, AMOT, AP3B2, APLP1, ARL2BP, ATP11C, BAHCC1, BCAM, BIN1, BMF,
C1R, C2CD4C, C3, CADM4, CAPN5, CASTOR1, CCL5, CCN5, CCND1, CCNG1, CD24, CDC50A, CELSR2, CFI, CKAP4, CKB, CLDN12, CLDN9, CLIC3, COL12A1, COL18A1, COL4A2, COL4A5, COL6A1, CPA4,
CPT1B, CTC-435M10.3, CTSV, CYB561A3, CYP4F12, CYP4F3, DAGLA, DDX60, DHRS3, DLGAP3, DLL1, DMPK, DZIP3, EBI3, EDIL3, ELF3, EPPK1, ESPN, EVPLL, EXOC4, FADS3, FAM199X, FAM20C, FAM234B, FBLN1,
FGD3, FGF11, FGFR3, FIBCD1, FLG, FN1, FOXO6, GAS1, GGT6, GLRX5, GNE, GPRC5B, GUSBP3, HAP1, HDHD2, HEG1, HNRNPA1P10, HOXA2, HR, HS2ST1, HSPG2, HYAL1, IDH1, IDUA, IFIT3,
IGFL1, IGIP, IGSF8, IKBKGP1, IL1RAP, IL6ST, INSR, IRF1, ISYNA1, ITGAV, ITGB8, JAG2, JDP2, KCNH3, KCTD12, KLHDC7A, KLK10, KLK5, KSR1, LAMA5, LAMB2, LAMP3, LBHD1, LIFR, LOXL2,
LOXL4, LRG1, LRP11, LRRC24, LTBP3, LUC7L2, LYPLA1, MAN2A1, MARCKSL1, MARVELD1, MATN2, MEGF8, MERTK, MGAT4B, MMP28, MRC2, MUC16, MXRA5, NCOA2, NEURL1, NGFR, NOTCH3, NPDC1, NPEPL1, NPTXR,
NUP210, OASL, OBSL1, OSTM1, OTUD6B, P2RY11, P4HTM, PARP14, PDGFA, PDPN, PEDS1-UBE2V1, PIGZ, PLAC8, PLEKHG4B, PLXDC2, PLXNA3, PLXND1, PON2, PRODH, PSAT1, RAB26, RBMS1, RP11-295K3.1, SAA1, SAA2,
SCARA3, SCNN1A, SCYL2, SECISBP2L, SECTM1, SEMA3F, SERPINB13, SHOC1, SLC12A2, SLC1A3, SLC25A29, SLC35E2B, SLC3A2, SLC6A9, SLC7A5, SMIM14, SMPDL3B, SNN, SORCS2, SORL1, SPINT1, SPIRE2, ST6GALNAC2, STARD3NL, STARD7,
STAT1, STIM1, STIMATE, SULT1A3, SYNPO, TARBP1, TBKBP1, TBPL1, TCEA2, TCF7L2, TGFB2, TIGD5, TIMP2, TIMP3, TJP3, TM7SF2, TMEM245, TMEM250, TMEM255A, TMEM80, TMT1A, TNFRSF14, TNS1, TNS3, TP53INP1,
TP73, TRIM37, TRPV6, TSPAN1, TSPAN6, TWF2, TYSND1, UBD, UBE2Q1, UBE2V2, UGCG, UGT1A4, VAMP3, VASN, VIPR1, VSIR, WNT10A, WNT4, YPEL3, ZDBF2, ZDHHC17, ZFHX2, ZNF362, ZNF580, ZSCAN31

Study: GSE156034
